Lopinavir_NCI-H2030
Homo sapiens, Harmonizome dataset Tahoe Therapeutics Tahoe 100M Perturbation Atlas

Lopinavir perturbation in NCI-H2030 cell line (Tahoe Therapeutics)

Set type: drug perturbation
Association: gene-drug perturbation associations by differential expression of gene following drug perturbation
Measurement: gene expression by RNA-seq

Increased expression (100):
HSPA8 RPS4Y1 HSPA5 PLOD2 ERRFI1 MYH9 RPL4 ELL2 FMNL2 DYNC1H1 NPM1 LPP APP SMOC1 ZFAND3 AKAP12 SAMD4A HSP90AB1 ERO1A PPP1R15A CRIM1 KDM3A RPL3 COPA PDLIM5
EIF1 ARIH1 GBE1 SIPA1L1 TRIO ANKRD11 EIF4A1 AKAP13 ASPH AHNAK EXT1 HNRNPA1 HNRNPH1 HSP90B1 UBASH3B FLNB PPP3CA DSCAM RAD21 UBR5 TPM3 YWHAZ FLNA PFDN2 THSD4
SPTBN1 HNRNPU CXCL8 RICTOR TPD52 MACF1 HIVEP2 CYTH1 RASSF8 HNRNPA2B1 PLEC EEF1A1 XRCC5 ASXL1 HDLBP SCD SNRNP200 SLC38A2 ARHGAP26 SMAD2 MKLN1 GON4L CTNND1 HERC4 CTNNA1
FAM107B ACTG1 PTK2 NACA NCKAP1 TPI1 NFAT5 GFPT1 PYGL NUMB FDPS KLC1 SBF2 NAP1L1 HYOU1 H1-4 MARS1 ACTN1 PPP6R3 MLLT10 BRD2 TARS1 RASAL2 EGFR KCNMA1

Decreased expression (100):
GAPDH, MT2A, HSP90AA1, IGF2, FTH1, FTL, PM20D1, POTEF, FGB, VIM, PFN1, EGR1, TFPI2, BIRC3, NQO1, HMGA1, EDIL3, WWOX, ROBO2, OSMR, TOP2A, BICC1, TM4SF1, TAGLN2, TXNRD1,
RPLP1, ANXA2, BABAM2, ITGB1, B2M, EFNA5, SVIL, IFIT2, PDE8A, NFKBIA, POLR2A, RPS21, PPDPF, NNMT, RBM25, RPS8, GPRC5A, PDE4D, IGFBP4, YBX1, S100A11, ANKRD28, ATP5F1B, RSPO3, ZC3HAV1,
CITED2, GCNT2, FGG, FOSL1, RIGI, HSPD1, SRGN, CENPF, ANKRD12, HMGB1, IMMP2L, NRG1, RPL35A, ATP5F1E, TFPI, TUBA1B, SHC1, ETS1, FGA, RPL9, CCT3, CCNL1, ITGA2, LDHB, GSTP1,
GRAMD1B, TUBB, LAMB1, CYB5R3, MAP3K20, CNRIP1, TBCK, CDK2AP2, LAMA5, RPL28, KMT2E, UFM1, RPLP0, PHLDA1, S100A9, MKI67, SSH1, NFKBIZ, SEMA3A, BCLAF1, AK1, MYADM, PNISR, ITGB5, RPS6
